USP22 (DataSet_03_411)
Homo sapiens, KnockTF

Method: differential expression after knockdown or knockout of a transcription factor or cofactor; direction is not given

Most changed genes, in the source's order (500):
AXL, AMIGO3, ZBTB37, FXYD3, MPV17L, ZNF813, NOX1, DPF1, HNRNPH2, PLCXD3, PDE5A, BIRC7, LDLRAD1, HABP2, PTHLH, RHBG, LGI4, OLR1, NTN4, C6, UFSP1, ANXA13, SLC28A2, UHMK1, NR1D2,
ETS1, BCL2L2, TLX2, SUN3, DDX60, DNAH5, SOCS2, CCDC15, NKX2-8, GLRB, COL12A1, FUT2, SLC7A11, EEIG2, IFIT2, ZNF860, SLC16A6, ACTA1, NKTR, PDK4, GABRR2, AKAP12, NODAL, MAMDC2, LCA5,
ANXA1, PLSCR4, PIK3C2G, NPPB, ZNF180, LRRC49, SEMA6B, ITPR2, HERC5, ARSI, PAN3, SYTL2, UACA, SLC37A2, NPNT, PLEKHH2, GPX8, FGD4, ZNF165, NCOA7, REPIN1, LDHB, DCAF17, BBLN, MYBL1,
CHST6, CLIP1, POLK, N4BP2, MDM4, JAKMIP2, RGPD6, RASA2, MARCO, ZNF367, TLCD4, SLC38A4, PGM2L1, RO60, SLC29A4, SCN9A, GBP1, BLTP1, SLC17A1, DOCK11, MAP2, SOS1, ANKS4B, NRP2, UTRN,
ANKRD1, LPP, STRN, MAP3K2, NLRP7, ZNF358, CPA4, GPRASP2, SAMD11, ITGAL, VPS13C, RGPD8, NR0B2, NUDT17, MYOF, LCN15, MOSPD2, ZBTB12, KPNA5, DGKH, GBP3, ITGAV, KLHL24, DSG3, NHLRC2,
GLIPR1, LIMA1, TNFSF10, WDR47, CPLX1, SENP7, JPH2, C2CD4A, DSC2, FNIP1, CEP135, DST, SLC22A1, CAPN2, H3C10, TRAF5, SLC2A3, ZNF280C, CARD16, PLCE1, DDX60L, RBAK, NEXN, PDCD4, BAIAP2L2,
FSD1L, SYT1, BIRC3, LYST, RLIM, RICTOR, PTBP2, SLC40A1, ARRDC3, CCNE2, AP4E1, CA5A, IFIT1, PSTPIP2, MEST, AJM1, CEP350, ZNF449, HINT3, TMEM52, ZC3H11A, STYK1, LCN10, PMAIP1, ZNF440,
F3, SNAPC1, C11orf24, TNFRSF9, PARD6B, ARHGAP42, ZNF629, WWC2, DMXL2, RNF208, CCN1, SYDE2, INPP5F, FGD6, ORAI3, LIFR, SLC16A12, PRKACB, PIK3C2A, SULT1E1, IFIT3, NRGN, ALKBH8, NAALAD2, KIF14,
STX11, CDK6, MYO9A, ANXA3, ANKRD13B, ENTPD2, ST6GALNAC4, TRPM7, PRTG, JMJD8, PLXNC1, BAZ2B, IGFBP1, CPLANE1, VNN1, DCP2, HAUS6, XRN1, CTAGE4, CALD1, PHACTR2, REL, RC3H1, RASL10B, CEP97,
NCF2, S100A9, MBOAT4, REV3L, SYTL5, ANLN, ROCK2, ACER3, SLC6A19, CROT, STMN3, IGDCC4, ACAP2, NBEAL1, ZG16, AKAP5, TNFRSF19, OCLN, ZFX, TMPRSS7, FRYL, CKAP2L, ZNF844, TSPAN14, TUBD1,
HMGCS2, LNPEP, TM4SF19, CLDN2, SLC39A5, CLOCK, INO80D, FGF19, CRIP2, ALDH1L2, ZNF788P, NSMCE1, LIN28B, B3GALT6, CPEB2, LARP4, ATP1A2, C4BPB, ZNF121, FAM171B, NXNL2, SERINC1, ABCA1, CLIP4, TRIM23,
DDA1, LONRF1, BCKDK, C15orf62, ZNF433, GTF2A1, AQP10, IHH, POLQ, ZNF507, ELK4, FRS2, CD8B, GLS, NEK7, DENND1B, TRIM59, KLHL28, GNB4, HSD17B2, DIAPH3, ZDBF2, HIVEP2, PLCL2, ADAT3,
NPHP3, KLRC3, FERMT1, NIBAN1, H3C3, PRKCI, RRP7A, WFDC2, FAM161A, RAB33B, ABCA5, MSH2, ANKRD50, IL17RD, SLC25A1, ATP13A3, RTN4RL2, LGR4, BMI1, ZNF264, STAM2, DEPDC1, SMC3, KATNAL1, DENND4C,
CIB2, SFXN2, ZFC3H1, SBNO1, MOSPD1, CHD1, ACVR1C, RASL11A, USP53, RFK, NAGS, ETV4, HCFC2, DNAJB9, NAT8, MYO5A, CCDC150, STK38L, TNF, CENPF, RTN4RL1, LRRC58, C9orf72, AHI1, CCDC148,
B3GNT9, ADCY10, NRIP1, DNAJC13, ARG1, PAWR, AFF4, CREB5, PHTF2, CDC37L1, SLC25A22, EPC2, FOXN2, OFD1, TMEM86B, ZBTB38, TDG, STX17, USP47, BNIP2, PIKFYVE, ETAA1, CCNT2, NEK1, RASAL2,
GALNT5, RIMOC1, FNDC3A, RASSF9, SASS6, WBP4, UCN3, JMJD1C, USP37, SRPX, CHST15, NEK2, KLF7, COQ10B, SDC3, PRKAA2, BEST3, CTSS, FKTN, RBM24, PARP14, GAN, MIER1, KIF18A, ARFGEF1,
RAB23, SACS, TRIM33, ZNF473, RGS16, FAM171A2, NIN, SREK1, KIF21A, CDKL5, MYL7, GPR180, HECTD1, GCC2, TBC1D19, EXOC5, H2BC9, PCM1, ZNF764, ACBD7, PPP4R2, CD68, GPT, ZMAT3, APOM,
KIF3A, STAG1, SYCP2L, RAPGEF6, PPP2R3A, HAMP, GABPA, PALS1, COL1A1, SKIL, RASSF6, ANKRD36B, PFKP, KIF5B, PIGZ, TSNAX, AGTPBP1, RASGRP3, MMP17, KAZALD1, C14orf132, ECT2, BBX, PPP1R12A, LRRTM4,
ZNF596, CEP192, SLC38A2, SLC39A10, DAAM1, FNIP2, MIER3, RHEBL1, C19orf73, ZNF354A, ALMS1, STK17B, MTX3, EEA1, TNPO1, TCP11L2, LZTFL1, ZNF672, C5orf34, ZNF550, USPL1, RASSF8, NCEH1, CEP152, MPHOSPH9,
ROR1, H2AC8, WDR19, TSPAN7, GLTPD2, RANBP2, JMY, ARHGAP29, HEATR5B, MPDZ, KIF11, CLSPN, UPF2, RFC1, TULP2, NXPH2, ADAM9, HOXC5, PLEKHN1, NEDD4, SGK3, PHLDB2, RAI14, HSDL1, OSBPL6
